# CPC014 HA1E 6H-b4313-10.0

Organism: Homo sapiens
Source: Enrichr library LINCS L1000 Chem Pert
Set type: genes differentially expressed after treatment with a drug or compound
Resource: https://clue.io/

Up-regulated or higher (30):
OLFML2B, ZSCAN12, ABCA5, TPI1, WASHC3, AURKA, TANK, CUL3, HUNK, ZZEF1, SPEN, GUF1, FN1, KCNK5, BMP3, DDX31, NRF1, MSX1, WDR26, PTPN21, IBTK, MICALL1, CIB2, PRB1, FKBP4,
ERBIN, KLK8, ZSCAN16, PRKCI, GABBR2

Down-regulated or lower (42):
- AGL (amylo-alpha-1,6-glucosidase and 4-alpha-glucanotransferase)
- ARPC4 (actin related protein 2/3 complex subunit 4)
- PPP1R12B (protein phosphatase 1 regulatory subunit 12B)
- CYP2E1 (cytochrome P450 family 2 subfamily E member 1)
- CYP1A2 (cytochrome P450 family 1 subfamily A member 2)
- AKTIP (AKT interacting protein)
- XK (X-linked Kx blood group antigen, Kell and VPS13A binding protein)
- IARS2 (isoleucyl-tRNA synthetase 2, mitochondrial)
- EPHA3 (EPH receptor A3)
- FOXD2 (forkhead box D2)
- DHX9 (DExH-box helicase 9)
- ANKRD26 (ankyrin repeat domain 26)
- DHRS12 (dehydrogenase/reductase 12)
- ILF3 (interleukin enhancer binding factor 3)
- ATG5 (autophagy related 5)
- POLD4 (DNA polymerase delta 4, accessory subunit)
- ADAM28 (ADAM metallopeptidase domain 28)
- BPIFA1 (BPI fold containing family A member 1)
- ARID3B (AT-rich interaction domain 3B)
- NOTCH1 (notch receptor 1)
- CCDC93 (CCC complex scaffolding subunit CCDC93)
- CD300A (CD300a molecule)
- CST6 (cystatin E/M)
- ACOX3 (acyl-CoA oxidase 3, pristanoyl)
- BABAM2 (BRISC and BRCA1 A complex member 2)
- GTF2I (general transcription factor IIi)
- TSPAN4 (tetraspanin 4)
- GTF3A (general transcription factor IIIA)
- MVB12B (multivesicular body subunit 12B)
- CYP2A7 (cytochrome P450 family 2 subfamily A member 7)
- CACYBP (calcyclin binding protein)
- ZNF83 (zinc finger protein 83)
- GRB7 (growth factor receptor bound protein 7)
- CEP83 (centrosomal protein 83)
- ZNF821 (zinc finger protein 821)
- CELF2 (CUGBP Elav-like family member 2)
- MAPKBP1 (mitogen-activated protein kinase binding protein 1)
- ALMS1 (ALMS1 centrosome and basal body associated protein)
- DHX29 (DExH-box helicase 29)
- LGI1 (leucine rich glioma inactivated 1)
- C6orf62 (chromosome 6 open reading frame 62)
- XRCC6 (X-ray repair cross complementing 6)
